Nr4a2 OE mouse GSE3571 sample 1290
Mus musculus, Enrichr library Gene Perturbations from GEO

Study: GSE3571
Set type: genes differentially expressed after knockdown, knockout, mutation or overexpression of the named gene
Resource: http://www.ncbi.nlm.nih.gov/geo/

Up-regulated or higher (317):
Psmd8, Pros1, Sec61g, Selenok, Hspb8, Hnrnpk, Tagln2, Capzb, Timp3, Gnai2, Esd, Timm17a, Sumo3, S100a6, Sqstm1, Arln, Selenof, Rtn4, Snai2, Rhoq, Wdr1, Tubb4a, Eif3k, Atp6v0d1, Lamp1,
Psmc6, Hdlbp, Fxyd5, Cops9, Gm7334, Cebpd, Trp53inp2, Gabarap, Ctsd, Nek7, Hdgf, Rabac1, Arl2bp, Laptm4a, Nudt3, Msn, Bri3, Arf4, Cdc20, Fdft1, Lrrc59, Lgals1, Mcam, Lsm14b, Ndufb3,
Rpl18, Actr3, Rtraf, Sparc, Dbnl, Snx3, Ahnak, Ubap1, Rxrb, Ptms, Brd4, Ccz1, Psmb3, Rab9, Txndc16, Llgl1, Slc25a39, Rps10, Clptm1, Dynlrb1, Pdap1, Clic1, Add1, Vps72, Clta,
Psmd4, Ube2r2, Itm2b, Lmna, AI413582, Anxa6, Eif4ebp1, Cnn3, Atf4, Uqcrh, Capza1, Cnih1, Kdelr1, H3c14, Arf1, Jund, Tubb3-ps1, Yipf1, Gm12693, Msrb1, H2af-ps2, Vps29, Cdk2ap1, Ly6c1, Slc25a4,
Ppp2r1a, Ndfip1, Lamtor4, Gm10221, Mrps14, Eif3j1, Abcb4, Mrpl43, Mrps21, Sf3a2, Ndufc1, Cox17, Pnrc2, Capns1, Atp5f1e, Cstb, Arpc1a, Sf3b6, Psmd6, S100a13, Myl12b, Fscn1, Tgfbi, Akirin2, Fabp5,
Vps4a, Plp2, Tubb3, Itgb1, Prl2c3, Myl12a, Marcks, Rragc, Atox1, Atp5pf, B2m, H3f3b, Glipr2, Calm1, Atp5mj, Surf4, Postn, Srp14, Trim13, Polr2j, Phpt1, Nt5dc2, Dctn3, Sox10, Cd81,
Anp32b, Ndufs2, Plekhb2, Ndufa7, Commd6, Csrp1, Sdhc, Unc50, Sptssa, Atp6v0e2, Msmo1, Pcdhga10, BC004004, Mrfap1, Pip4p2, Alg2, Sdhb, Rps27rt, Naxe, Brk1, Hsbp1, Tnc, Ndufb10, Atp6v1g1, Tsc22d1,
Prdx1, Serpinb6a, Psma3, Snrpc, Ugt1a10, Uqcrq, Rars2, Brox, Slc6a6, Mapk6, Mycn, Tmsb10, Ndrg1, Prpsap1, Rpl36, Scpep1, Cryab, Memo1, Adh7, Mef2d, Rhob, Anxa2, Rab34, Plin2, Ndufab1,
Tuba1a, Ctsb, Psma6, Uqcr11, Vapa, Rps5, Taldo1, Gorasp2, Atp5po, Dynll1, Rab18, Rnf181, Tradd, Gpc1, Fam120a, Idi1, Tubb6, Wdr83os, Col1a2, Cpne3, Sec61b, Gatm, Dstn, Atp6v0e, BC031181,
Rad23b, Iars2, Gng5, Dnajc8, Glmp, Ccl2, Marcksl1, Col6a1, Wdr77, Epn1, Ppa1, H2ax, Cdc42, Rnaset2a, Gstp1, Copa, Ccl7, Snrpe, Stmp1, Ndufb11, Ndufb9, Ubl5, Lpar1, Ndufs5, Snx6,
En1, Dnajc9, Emp3, Atf3, Syf2, Psma2, Mff, Txn1, Mt1, Atp6v0c, H3f3a, Polr2a, Chd4, Hspd1, Hmgcs1, Col6a2, Gpr137b-ps, Tmem234, Dcaf12, Stoml2, Cript, Dbi, Atp5f1c, Trappc2l, Rsu1,
Ccn4, Gm3724, Ap2m1, Gsk3a, Use1, Bud31, Fto, Cox5b, Col3a1, Npc2, Acyp1, Ndufs3, Psme3, Smdt1, Elob, Ly6a, Ech1, Reep5, H2bc4, Krtcap2, Gadd45a, Atp5f1a, Gng10, H1f2, Rps7,
Smarcc1, Atraid, Padi2, Pomp, Surf2, Nr2f1, Angptl2, Degs1, Serinc3, S100a11, Jun, Ccna2, Sema3e, Dscaml1, Rab2a, Pdcd5, Cavin3

Down-regulated or lower (283):
Polr2f, Ssrp1, Gng12, U2af2, Tpi1, Actg1, Atp1b3, Mcm7, Fbl, Usp34, Ubc, Pgk1, Papss1, Rps2, Rab5c, Col4a1, Plec, Zfp740, E330034G19Rik, Dusp6, Gnai3, Eno1b, Rpl7, Eef2, Rps23,
Hnrnpll, Pdk1, 6430706D22Rik, Pes1, Ubb, Lypla2, Maea, Cbx5, Aup1, Pabpn1, Tmod3, Jpt1, Arhgap39, Adsl, Mogs, Hk1, Ganab, Bmyc, Bltp2, Plp1, Hspa8, Impdh2, Gm6570, Slc25a17, U2af1,
Elovl5, Mat2a, Rpsa-ps10, Imp3, Strap, Cox7a2, Grina, Coro1c, Azin1, Cd9, Anapc5, Snx1, Hsp90ab1, Cdc37, Ank, Traf4, Ubr4, ADSS, Pcbp2, Ahcyl1, Ccnb2, Rpl3, Rps15a, Gm11353, Tubb5,
Sat1, Hspa5, Psma4, Mrpl51, Sec61a1, Anxa5, Dnaaf10, Eef1d, Eif4a3, Rpl41, Cct4, Rsl24d1, Rnaseh2c, Ppic, Ctnnb1, Psmd3, Gaa, Rps24, Plscr1, Rab26os, Art3, Ndufv1, Rpl13, Htra2, Arl1,
Fasn, Rpl37, Rpl28, Fkbp2, Marchf6, Serpine2, Maf1, Gsn, Fkbp11, St13, Myh9, Dctpp1, Kansl2, Phf5a, Ehmt2, Srsf6, Cnbp, Stip1, Rpa1, Mrpl12, Hnrnpa2b1, Smc3, Eif1b, Rangap1, Aplp2,
Cdca7l, Top2a, Arhgdia, Dlst, Sem1, Spats2, Gps1, Ak2, Cct8, Pcbp1, Rac1, Cct7, Pold2, Kitl, BC094435, Igf2bp2, Alyref, Adk, Rps16-ps2, Taf1d, Eif4b, Ly6e, Hexa, St3gal5, Dip2b,
Cse1l, Mfge8, Pfkm, Ptp4a3, Slc25a36, Sdhd, Zfp326, Myo10, Dnajc7, Dynlt1a, Nup85, Cog6, Epn2, Cbfb, Phb2, Cox7c, Eng, Hmgn1, Septin7, Rplp0, Ldha, Ero1a, Gapdh, Cdk1, Tra2b,
Aco2, Amd2, Ythdc1, Sox11, Atp5if1, GM19286, Chordc1, Serpinf1, Spdl1, Hsp90b1, Atf1, Kif23, Aatk, Bsg, Hsd17b12, Srebf1, Tuba1c, Lmo4, Cdc6, Fkbp4, Arglu1, Cd200, Fkbp1a, Dnmt1, Itga6,
Csnk1d, Eef1a1, Ran, Kdm3a, Pabpc1, Tmed2, Btf3, Tram1, F3, Plk3, Micos10, Prpf8, Gja1, Racgap1, Skic8, Tmpo, Serpina3n, Scarb1, Fkbp9, Polr2g, Ccnd1, Eif3d, Cdc45, Smad1, Eftud2,
Fth1, Dcps, Cyc1, Apod, Col4a2, Ppia, Atp1a1, Pfdn6, Agpat5, Tuba1b, Lima1, 5730408K05Rik, Hmga2, Dcaf1, Nudt4, Erh, Erdr1x, Fabp7, Eif3l, Txn2, Adcy6, Uqcrc1, Ugdh, Uhrf1, Rpl8,
Gm10845, Npm1, Rgs14, Banf1, Polr2m, Srsf2, Dck, Wsb1, Ei24, Snrpg, Rad51ap1, Mcm2, Ppp1r14b, Tmsb4x, Ssr3, Rps6, Ddx5, Ifrd2, Eif2s3x, Rps19, Laptm4b, Zfp706, Mcm4, Rack1, Ier3,
Prkcsh, Tcf12, Pfkl, Retreg1, Pgm2, Snu13, Pkm, Anln
